# BB-29-VD14_10uM

Organism: Homo sapiens
Source: Harmonizome dataset NIBR DRUG-seq U2OS MoA Box Gene Expression Profiles
Set type: drug perturbation
Association: gene-drug perturbation associations by differential expression of gene following drug perturbation
Measurement: gene expression by RNA-seq

Dose=10uM, N-(4-bromo-2,6-dimethylphenyl)hexanamide, Voltage-Gated K(V) 7.2 (KCNQ2) Channel Activators targeting KCNQ2, KCNQ3 (Novartis, 3601868)

Increased expression (2):
PASD1 RPL36

Decreased expression (5):
LIMK1, ELFN1, CERS2, RPAP1, CTU2

Link: https://pubchem.ncbi.nlm.nih.gov/compound/3601868
